Set: AD-30-TH82_10uM
Species: Homo sapiens
Database: Harmonizome dataset NIBR DRUG-seq U2OS MoA Box Gene Expression Profiles
Description: Dose=10uM, Vadimezan, Interferon Inducers;Vascular Disrupting Agents (VDA);Mouse STING agonist targeting STING1 (Novartis, 123964)
Link: https://pubchem.ncbi.nlm.nih.gov/compound/123964
Set type: drug perturbation
Association: gene-drug perturbation associations by differential expression of gene following drug perturbation
Measurement: gene expression by RNA-seq

Increased expression (7):
RNASEK, NT5DC2, IFI27L2, RETREG2, NOP53, RPS16, RTRAF

Decreased expression (1):
CEP131
